# MGS1276 Murine heart FASN overexpression v WT GSE49351

Organism: Mus musculus
Source: Enrichr library SysMyo Muscle Gene Sets
Set type: genes differentially expressed in disease samples or models against controls
Resource: http://sys-myo.rhcloud.com/

Down-regulated or lower (156):
2310002L09Rik Abat Abcb4 Acer2 Adh1 Ahsg Aldob Alox5ap Anxa13 Atf4 AW112010 Bambi Bcl6 Bdh1 C1qb C3 Ccl11 Ccl6 Ccl8 Ccl9 Ccn2 Cd14 Cd163 Cd53 Cdc34
Cdh22 Cebpb Clec2d Clec4d Clec4n Coq10a Coq10b Cry1 Cth Ctla2a Ctla2b Cxcl14 Cyp1b1 Cyp4b1 Cyp7b1 Dnajb9 Efhd2 Egln3 Ell2 Etfbkmt Fah Fam107a Fcgr3 Fkbp5 Fmnl2
Fmo2 Fnip1 Frmd5 G0s2 Glul Gpr155 Gsta3 Herpud1 Hspa1a Hspa1b Icam1 Ier3 Ifi204 Ighg2c Il33 Itgb2 Ivns1abp Larp4 Lcn2 Lonrf1 Lrif1 Ly6a Lyve1 Mal Man2a1
Mavs Medag Mgst1 Mid1ip1 Ms4a6b Ms4a6d Msrb1 Mt1 Mt2 Mterf2 Mylk4 Myot Nfil3 Noct Nus1 Ociad2 Optn P4ha1 P4ha2 Parp3 Pde7a Pdzrn3 Per2 Pfkfb1 Picalm
Pik3r1 Pla2g4a Plin3 Plin4 Plscr2 Poln Rbp7 Popdc3 Ppargc1a Ppp1r3b Prg4 Prune2 Ptgds Rai2 Raph1 Rasl10b Rbm12b1 Retreg1 Rhobtb1 Rrs1 S100a10 Scn4b Serpina3g Serpina3n Sesn1
Sgk1 Spp1 Shld1 Gda Slc25a33 Slc40a1 Slc43a3 Slk Xdh Sqstm1 Tecrl Tgm2 Thbd Timp4 Tmem100 Tmem144 Tmem205 Tmem271rt Tmtc1 Trim54 Trmt5 Tsc22d3 Tspan4 Tubb6 Uap1
Ugp2 Usp2 Vmp1 Wipf3 Zbtb11 Zbtb16

Study: GSE49351
